# RPS6KA5 knockdown 96h HEPG2

Organism: Homo sapiens
Source: Enrichr library L1000 Kinase and GPCR Perturbations
Set type: genes differentially expressed after knockdown, knockout, mutation or overexpression of the named gene
Resource: https://clue.io/

Up-regulated or higher (300):
AAMDC, ABL2, ACKR5, ACSBG2, ADAM10, ADAMTS6, ADNP2, ADORA3, ADRB3, AFF1, AFF4, AKT2, ANKRD34C, ANP32A-IT1, AP5S1, ARHGAP26, ATP10B, ATP6V1G2, ATP8B3, AVPR1A, BGN, BSPRY, CA11, CACNB2, CAMSAP1,
CASP10, CAT, CCDC40, CCKBR, CCNH, CCR8, CCZ1, CCZ1B, CD33, CD84, CDH13, CDK19, CDS2, CENPE, CEP290, CEP41, CFAP45, CFAP46, CFAP70, CHAC1, CHMP3, CIITA, COLQ, CPA2, CRAT,
CRK, CROCC, CRTC3, CSNK1G1, CYP2B6, CYP4F8, DCTN4, DDX42, DENND1C, DKFZP434C153, DLST, DNAH3, DOP1B, DPP6, DRD2, E2F3, ECI1, EFR3B, EFS, EIF4G3, ENTPD7, EPB41L4A, EPB41L5, EPHA5, ESPN,
ETFDH, FABP6, FAM153A, FBXO41, FGD2, FGF20, FGF22, FLJ20712, FNDC3A, FOSL2, FOXG1, GABRB2, GALNT3, GATA2, GFOD3P, GIT2, GJD2, GNAT2, GNG10, GOLGA1, GPR157, GPR45, GPT, GRIA3, GSTCD,
GSTM1, GSTM2, GTF3C4, GTPBP2, GUCY1A1, GUCY1A2, HCG4B, HCRTR2, HNRNPK, HR44, HSD3B2, HSPB1, HTR4, HYDIN, IBA57, IFNA7, IFT122, IL5RA, IL9R, INHA, INPP4A, IP6K2, ITCH, ITGAM, ITGAX,
JHY, JTB, KAT7, KATNIP, KCNK13, KDM5A, KIAA1654, KIF13A, KIF25, KLKB1, L1TD1, LAMB1, LDLR, LEMD3, LINC01711, LOC100131825, LOC100505870, LOC647070, LRRC36, LUZP1, LUZP4, MAGEA11, MAGEA4, MAGI2, MAP2K5,
MAP4K4, MAPK8, MARCHF2, MATR3, MC5R, MCM3AP, MED31, MEX3D, MKNK1, MLXIP, MMP26, MT3, MYL10, NACA4P, NAP1L2, NCDN, NMBR, NOD1, NOL3, NOS1, NPIPB3, NPVF, NRIP2, NUDT11, OAZ3,
OGA, OPLAH, OPRL1, OR10H1, OR1F2P, OR51E2, OR6A2, OR7E19P, OXCT2, P2RX2, PARP1, PBXIP1, PCDHGA8, PDE4DIP, PDE6B, PGF, PIK3R3, PLD1, PLEKHO2, PMFBP1, PNRC1, POGZ, POM121L9P, POU6F1, PPP1R12B,
PRDM16, PRKAB2, PRLR, PRR11, PRY, PSMB4, PTPRJ, PTTG3P, QRICH1, RAB4B, RBM17, RBM25, RBMS2, RCHY1, RCN2, REG3A, REST, RFPL3, RFX5, RGS3, RNF185, RPH3A, RPL10, RPL27A, RPL38,
RPS14P3, RRH, RYR3, SCAMP3, SCAND2P, SCG2, SCN5A, SESN1, SH2B1, SH2D3C, SHPK, SIRT5, SLC30A3, SLC35E1, SLC66A3, SLTM, SMARCC1, SMG7, SMNDC1, SOCS7, SOX2, SPN, SPR, SPTB, SRSF2,
SRSF7, SSX3, STK11, STMN1, SUGP1, SULT1B1, SYCP1, SYN3, SYT12, TACR1, TBXT, TCEAL2, TDRD12, TET3, THG1L, TIAM2, TLE6, TMEM143, TMEM259, TNFAIP6, TNNI3K, TPD52L1, TRAPPC6A, TRAPPC9, TRIM15,
TRIM33, TTLL5, UBA1, UGT2B28, ULK1, UNC5C, USP21, USP8, VENTX, VPS11, WRNIP1, ZBED4, ZFAND6, ZMAT4, ZMYND8, ZNF211, ZNF219, ZNF221, ZNF287, ZNF302, ZNF480, ZNF506, ZNF665, ZPBP, ZSCAN18

Down-regulated or lower (300):
COASY CHRNA6 RFC4 PHKA1 CADM4 UNKL YES1 HOXA3 KCNK15 TGFBI SKAP2 TMEM115 CAPN6 ITGB1BP1 CRYBA1 ING1 ATXN7L1 SLC67A2 SLC38A12 SYNJ2 RNH1 APTX SETD2 ZNF142 TRPC5
RALBP1 MRPL2 MT1H AMZ2 FGF2 KLF12 NF2 SCNN1G N4BP3 ATG4B VN1R1 PSMB5 CEMIP2 ATF6B LSM1 ENTPD2 USP16 EFHD2 SULT1A1 TLL1 ZBTB32 WDR74 LINC01963 THOC6 PPP1R13L
GPR137 TPI1 DLEU1 MBL1P IMP4 ATG16L1 KRT8P12 MVP C1orf50 WNT8B CCDC88C TUFM COX17 RNASE1 JMJD4 PRAF2 ACSL6 APEX1 TLX1 SMIM2 DHX16 HSPB3 TREX1 POLQ RBM38
CTSC USP14 PPM1G GREB1L JADE2 ENOPH1 MEAF6 FZR1 GDF15 C14orf93 IKBKG MYO7A RRAGD NOL10 CYP2F1 NHLH2 NUDT2 PHLPP2 SACK1E BACE2 HERC2P3 BTBD18 UMPS OR10C1 ELAC2
ARHGEF10 RIOK3 KRT23 ASMT CAMK2G ZIC4 TEX13A TTK LMTK2 RRP8 SCAP GPR35 SIRT4 COL17A1 SPATA31C2 MAP7D1 LMO1 AAMP MGAT3 FMO1 RITA1 TOP3A PPARD ANKZF1 IER3
GRM1 OLIG2 ERI2 ABCA12 NPC2 SNAPC4 UQCRC1 RARA CYP2E1 POLR2K ZNF174 ARHGAP35 MAP6D1 TMEM50A CEP57 B3GAT3 TMEM94 PMPCB CERS4 METTL2B FAAP100 DBP RERE CAD RAB29
YIPF6 IFNA1 GJB5 FOXL1 BOP1 GABARAPL2 DPH2 CDC25A EVA1B LOC257152 ZSCAN12 LEPROTL1 SH2D2A ZFAND1 NADK PRKY FGD1 SDF2 FAIM TSG101 WNT1 HSPE1 TECTA GLRA1 PADI4
ZNF343 CENPA PAX9 MCM6 CYP2U1 SP4 ECE1 MTMR2 LILRP2 COG2 POU4F3 CHRND PRMT8 MLST8 TMEM40 SMAD5-AS1 FAM174C LOC57399 NKX3-2 ZCCHC24 TRAPPC3 NSL1 FAM234B TEAD4 H1-5
GPX1 SHMT1 NR3C1 DENND5B IFT22 SYMPK FBXO24 RNF8 CHPF OTUD7B UIMC1 DPYSL2 VPS51 GNB1L ATP6V0E2 PRKD2 URM1 CLCN6 UTP25 MTF1 ALDH7A1 PKLR POLR3F SMAD6 MTERF4
ZDHHC24 RAD51B ST20 RPL36A MNMIP1 SURF2 GNG13 PPIF TEX28 ELL PARG CDKL5 EGR1 CACNA1B OR12D2 CBX5 SIVA1 PCBP4 ZMYM4 MEGF9 POP1 RPN1 CCDC51 PGP ZNHIT2
WDR76 PLAA HFE TRAPPC12 WDCP PCDH1 LRRC14 CCT5 SND1-IT1 BFSP2 TMEM238L LSM14B FXYD3 MTIF2 TONSL CTNNBIP1 NKX2-8 ZMYM1 CPS1-IT1 ASTE1 RPS18 PPIB AACS PACS2 SLC5A12
ZNF484 TMCC1 SGTA SLC9D1 NPM3 GIPC1 GOLGA2P5 TBX1 CPLANE1 KAT5 GOLGA7 CHCHD2 SLC25A15 STX7 SOX15 ACAP2 NIPA2 CENPB ZNF277 SLC35F6 GRN BRDT FADD ABI1 TUBG2
